Organism: Homo sapiens
Source: Harmonizome dataset CMAP Signatures of Differentially Expressed Genes for Small Molecules
Set type: small molecule perturbation
Association: gene-small molecule associations by differential expression of gene following small molecule perturbation
Measurement: gene expression by microarray

Increased expression (99):
SCN8A, TICAM1, IGFBP7, MIR9-1HG, ZFPL1, C5AR1, TMPRSS6, SP1, SLC12A8, ARHGEF15, CLIP4, PLXNB3, EZR, RBM34, ARSD, GLDC, PDE4DIP, MMP14, IRS4, OSGIN2, NOX1, RPL10, ZNF37BP, PIP5K1A, VPS13D,
RMND5A, MED27, CTNS, KMT2A, DHX35, IGF2BP3, CCZ1B, TOP3B, POU5F1B, MCOLN1, SLAMF8, KITLG, MZF1, PGAP3, TTC39A, FUT9, DIXDC1, PCM1, PAX8, CLEC4A, PLK3, AKT2, TNKS, CHRNB2, A4GALT,
NMT1, SFI1, TMLHE, KLHL25, RABEP2, UROD, TRMT44, ITGB3, PAWR, NEDD4L, PIK3CD, TRA2A, NUP188, CYTH1, CACNA1H, MAFF, CLDN11, HOXA11, SLC16A3, KLF8, CPA4, CPSF1, ERCC2, PXDC1, FSTL1,
OPCML, CPNE7, MGAT3, COL1A1, ESR1, SPPL2B, DCAF13, TNPO2, H2BC3, CUZD1, EPS8L3, XRCC6, CSNK1G1, VEGFA, TWF1, WSCD1, RRBP1, ABCB9, SSTR2, RAC3, RGS12, POFUT1, GATA4, DIO2

Decreased expression (98):
- H2AC16 (H2A clustered histone 16)
- TUBA3C (tubulin alpha 3c)
- NR2F1 (nuclear receptor subfamily 2 group F member 1)
- TRAPPC14 (trafficking protein particle complex subunit 14)
- SPRY2 (sprouty RTK signaling antagonist 2)
- LOC390998
- STX1A (syntaxin 1A)
- DYM (dymeclin)
- MMP2 (matrix metallopeptidase 2)
- POLM (DNA polymerase mu)
- AKR1B1 (aldo-keto reductase family 1 member B)
- TRDMT1 (tRNA aspartic acid methyltransferase 1)
- PAFAH1B2 (platelet activating factor acetylhydrolase 1b catalytic subunit 2)
- IRF2BP1 (interferon regulatory factor 2 binding protein 1)
- IRF1 (interferon regulatory factor 1)
- RNF208 (ring finger protein 208)
- LAMA3 (laminin subunit alpha 3)
- CHRM3 (cholinergic receptor muscarinic 3)
- SGCG (sarcoglycan gamma)
- DNMT3A (DNA methyltransferase 3 alpha)
- UPK2 (uroplakin 2)
- KDM7A (lysine demethylase 7A)
- ADGRE5 (adhesion G protein-coupled receptor E5)
- ZNF639 (zinc finger protein 639)
- ADCY7 (adenylate cyclase 7)
- PIM2 (Pim-2 proto-oncogene, serine/threonine kinase)
- AMPD1 (adenosine monophosphate deaminase 1)
- SSR3 (signal sequence receptor subunit 3)
- LRFN3 (leucine rich repeat and fibronectin type III domain containing 3)
- TONSL (tonsoku like, DNA repair protein)
- DMTN (dematin actin binding protein)
- STEEP1 (STING1 ER exit protein 1)
- MBNL3 (muscleblind like splicing regulator 3)
- LHX1 (LIM homeobox 1)
- TMC5 (transmembrane channel like 5)
- BTBD8 (BTB domain containing 8)
- CTNNB1 (catenin beta 1)
- LARP6 (La ribonucleoprotein 6, translational regulator)
- SLC35E3 (solute carrier family 35 member E3)
- ZNF358 (zinc finger protein 358)
- BST2 (bone marrow stromal cell antigen 2)
- APOD (apolipoprotein D)
- PRPH (peripherin)
- EFNA3 (ephrin A3)
- GCNT1 (glucosaminyl (N-acetyl) transferase 1)
- KRT16 (keratin 16)
- ATP6V0A4 (ATPase H+ transporting V0 subunit a4)
- BHLHE41 (basic helix-loop-helix family member e41)
- FLT4 (fms related receptor tyrosine kinase 4)
- AGMAT (agmatinase (putative))
- ALG3 (ALG3 alpha-1,3- mannosyltransferase)
- SLC8B1 (solute carrier family 8 member B1)
- KCNK12 (potassium two pore domain channel subfamily K member 12)
- OSGIN1 (oxidative stress induced growth inhibitor 1)
- PCDHB3 (protocadherin beta 3)
- CALML5 (calmodulin like 5)
- QSER1 (glutamine and serine rich 1)
- SPAG4 (sperm associated antigen 4)
- TTC33 (tetratricopeptide repeat domain 33)
- RCBTB2 (RCC1 and BTB domain containing protein 2)
- CCDC25 (coiled-coil domain containing 25)
- RAB33B (RAB33B, member RAS oncogene family)
- C4BPA (complement component 4 binding protein alpha)
- GLB1L (galactosidase beta 1 like)
- TPK1 (thiamin pyrophosphokinase 1)
- TLN1 (talin 1)
- MGC12488
- USP6NL (USP6 N-terminal like)
- MRNIP (MRN complex interacting protein)
- RRAGB (Ras related GTP binding B)
- ZNF442 (zinc finger protein 442)
- ENTPD5 (ectonucleoside triphosphate diphosphohydrolase 5)
- B3GNT4 (UDP-GlcNAc:betaGal beta-1,3-N-acetylglucosaminyltransferase 4)
- PTPRS (protein tyrosine phosphatase receptor type S)
- HERC5 (HECT and RLD domain containing E3 ubiquitin protein ligase 5)
- IFNA14 (interferon alpha 14)
- ZSCAN9 (zinc finger and SCAN domain containing 9)
- SLC35C1 (solute carrier family 35 member C1)
- DAPP1 (dual adaptor of phosphotyrosine and 3-phosphoinositides 1)
- LPXN (leupaxin)
- MTHFS (methenyltetrahydrofolate synthetase)
- C10orf95 (chromosome 10 open reading frame 95)
- PPT2 (palmitoyl-protein thioesterase 2)
- CIDEB (cell death inducing DFFA like effector b)
- MFAP2 (microfibril associated protein 2)
- ACTL8 (actin like 8)
- H4C3 (H4 clustered histone 3)
- C22orf46P (chromosome 22 open reading frame 46, pseudogene)
- TCEAL1 (transcription elongation factor A like 1)
- TYRP1 (tyrosinase related protein 1)
- HLA-DRB1 (major histocompatibility complex, class II, DR beta 1)
- IL22 (interleukin 22)
- JADE3 (jade family PHD finger 3)
- RGL2 (ral guanine nucleotide dissociation stimulator like 2)
- TFF2 (trefoil factor 2)
- ZSCAN2 (zinc finger and SCAN domain containing 2)
- MAP3K20 (mitogen-activated protein kinase kinase kinase 20)
- NT5DC3 (5'-nucleotidase domain containing 3)

Gene set: pempidine-3832
